# SNRPE

Organism: Homo sapiens
Source: Harmonizome dataset CM4AI KOLF21J CRISPRi Gene Perturbation Atlas
Set type: gene perturbation
Association: gene-gene perturbation associations by differential expression of gene A following perturbation of gene B
Measurement: gene expression by RNA-seq

small nuclear ribonucleoprotein polypeptide E.  (NCBI Entrez Gene Database, 6635)

Increased expression (252):
GRIK3 RSPH6A UTP4 MAMDC4 TRIM9 CAPN3 WDR31 AOAH UNC13D FBXO43 MUC19 SEC14L4 LIX1L WDR5B KLC3 HDAC10 CHD1L RHOJ NCAN DLEC1 ITGA10 CIC CCDC110 CHST3 SLC26A3
RASSF10 FGF20 PROKR2 CASP7 MDH2 RAI2 CYP2A13 UGT1A8 FGL2 CELF3 PTX3 ADRB2 ZFP57 ECSCR OSGIN1 NCF4 CLSTN2 FSCN3 S100A9 TNS4 SPNS2 C8orf74 PLK5 LRRIQ1 FOXJ1
NT5M OXT B3GNT8 DUSP10 EIF4G3 PCDH8 CCDC142 KCNJ9 GDNF MFAP5 TGFB2 ARSA OTUD6A CXCL2 OXTR BSN F7 BFSP2 ZNF285 TMSB15C PYCR3 H1-1 BTBD6 LAT LTB4R2
GPR34 RHCG SMLR1 TMPRSS7 MARCHF10 TRIM34 BBOF1 CARMIL3 LIPT2-AS1 TMT1B PNMA8C C1orf202 H3C13 SHLD3 H3C10 ATP5MGL RNF227 SLC49A3 TOGARAM2 IGSF22 CMKLR1 ICOSLG TSGA10IP PTGDR2 CLDN1
TUBA3D PCDHB11 KLHL33 SOX21 DPF3 RNPEPL1 ZNF98 IDO2 FAM178B REP15 HTR3E POU2F3 FAM107A CDKL4 CNTN6 FAM131C PTH PGLYRP1 TFEB CCDC92 FOLR1 SLC5A5 SV2B RSPH10B2 THTPA
ANKRD63 EME2 KLF4 KLHL41 WFDC9 RGCC CER1 KLK15 AMIGO1 RAB40A WBP2NL POTEI FZD9 PRSS53 GABRQ ALAS2 CAPSL ZNF366 ENDOU ITGBL1 CLIC2 EGR2 CHRNA9 LRRC19 LOXHD1
LGALS14 HLA-G SERPINB4 PLA2G2A ESPNL RSPH9 CCNA1 GBX1 FBXO15 ENO3 CALY MYH7B ZC3H12A GLRB AMN CFB KIFC2 INSM1 ATP10B SMARCC2 GTF2H4 RGS2 CDH22 GOLGA8M KCNJ13
OR2H2 ADRA1A RNASE1 PADI3 DNAH1 PRSS27 CCR10 GGN PSD4 SGMS2 TMEM52B DBH PRCD SLIT1 ICAM4 ZNF311 AIPL1 MPZ LRRC74A LCP1 TMEM86A BMP3 TOMM40L REEP1 PTGS1
NLRP11 CNDP1 ARID5A DNAJB2 MYO16 BIN2 IGF2BP2 THRAP3 PXK EPB41L4A ZNF792 CRACDL LAMA4 RBM48 SERTAD1 CAMKK2 DCAF15 GSTK1 NUDT14 METTL21A ACP5 MYH9 FBXW2 RPL22 GLT8D2
ALDH16A1 CTPS1 PEBP1 TRMT9B ZNF710 TTLL6 MCL1 URB2 LRIG1 IFT52 NOL8 BOLA2B CFL1 TRAPPC2 GPC3 PWWP2A TCEAL2 VAMP2 GK5 AP3S2 MBOAT2 FGF19 TMEM158 MAN2B1 NOC2L
KIAA0040 HAUS8

Decreased expression (117):
- DYSF (dysferlin)
- ING1 (inhibitor of growth family member 1)
- TUBGCP2 (tubulin gamma complex component 2)
- RILP (Rab interacting lysosomal protein)
- MALL (mal, T cell differentiation protein like)
- HGS (hepatocyte growth factor-regulated tyrosine kinase substrate)
- DLL1 (delta like canonical Notch ligand 1)
- GRK5 (G protein-coupled receptor kinase 5)
- CNOT6L (CCR4-NOT transcription complex subunit 6 like)
- SUSD4 (sushi domain containing 4)
- ZSCAN9 (zinc finger and SCAN domain containing 9)
- SLC2A11 (solute carrier family 2 member 11)
- USP43 (ubiquitin specific peptidase 43)
- SOCS3 (suppressor of cytokine signaling 3)
- NEK8 (NIMA related kinase 8)
- TP53I3 (tumor protein p53 inducible protein 3)
- TBC1D2 (TBC1 domain family member 2)
- PPFIA4 (PPFI scaffold protein A4)
- GARIN5A (golgi associated RAB2 interactor 5A)
- BCL7C (BAF chromatin remodeling complex subunit BCL7C)
- TMEM150A (transmembrane protein 150A)
- SHROOM4 (shroom family member 4)
- KMT5B (lysine methyltransferase 5B)
- THAP5 (THAP domain containing 5)
- TBCE (tubulin folding cofactor E)
- MRPL30 (mitochondrial ribosomal protein L30)
- TUBA4A (tubulin alpha 4a)
- ZBTB33 (zinc finger and BTB domain containing 33)
- CD37 (CD37 molecule)
- OLFML2B (olfactomedin like 2B)
- ATAD3C (ATPase family AAA domain containing 3C)
- ZNF34 (zinc finger protein 34)
- RPH3A (rabphilin 3A)
- DPYSL4 (dihydropyrimidinase like 4)
- METTL18 (methyltransferase 18, RPL3 N3(tau)-histidine)
- SCTR (secretin receptor)
- CENPVL3 (centromere protein V like 3)
- ARSL (arylsulfatase L)
- SPDYE16 (speedy/RINGO cell cycle regulator family member E16)
- C19orf47 (chromosome 19 open reading frame 47)
- ACOT6 (acyl-CoA thioesterase 6)
- BTN3A3 (butyrophilin subfamily 3 member A3)
- PTGES3L (prostaglandin E synthase 3 like)
- ZNF572 (zinc finger protein 572)
- PLEKHB1 (pleckstrin homology domain containing B1)
- FNDC10 (fibronectin type III domain containing 10)
- ASTE1 (asteroid structure-specific endonuclease 1)
- CHRDL1 (chordin like 1)
- BOC (BOC cell adhesion associated, oncogene regulated)
- GHDC (GH3 domain containing)
- CDH20 (cadherin 20)
- NDNF (neuron derived neurotrophic factor)
- SIT1 (signaling threshold regulating transmembrane adaptor 1)
- CFAP126 (cilia and flagella associated protein 126)
- TIGD2 (tigger transposable element derived 2)
- ANKDD1B (ankyrin repeat and death domain containing 1B)
- KLF5 (KLF transcription factor 5)
- ZNF750 (zinc finger protein 750)
- PSD (pleckstrin and Sec7 domain containing)
- CYP46A1 (cytochrome P450 family 46 subfamily A member 1)
- AZU1 (azurocidin 1)
- NEIL1 (nei like DNA glycosylase 1)
- SDSL (serine dehydratase like)
- NRP1 (neuropilin 1)
- ABHD4 (abhydrolase domain containing 4, N-acyl phospholipase B)
- KANK4 (KN motif and ankyrin repeat domains 4)
- FOXP4 (forkhead box P4)
- ESYT3 (extended synaptotagmin 3)
- OBSCN (obscurin, cytoskeletal calmodulin and titin-interacting RhoGEF)
- PREB (prolactin regulatory element binding)
- RNF182 (ring finger protein 182)
- FAM20C (FAM20C golgi associated secretory pathway kinase)
- GLRX2 (glutaredoxin 2)
- PET100 (PET100 cytochrome c oxidase chaperone)
- STX6 (syntaxin 6)
- AFG2A (AAA ATPase AFG2A)
- DNAJB12 (DnaJ heat shock protein family (Hsp40) member B12)
- LZTFL1 (leucine zipper transcription factor like 1)
- ATP7A (ATPase copper transporting alpha)
- KBTBD4 (kelch repeat and BTB domain containing 4)
- ALG12 (ALG12 alpha-1,6-mannosyltransferase)
- KBTBD6 (kelch repeat and BTB domain containing 6)
- RGP1 (RGP1 partner of RAB6A GEF complex)
- TERT (telomerase reverse transcriptase)
- NCKAP1 (NCK associated protein 1)
- GRHPR (glyoxylate and hydroxypyruvate reductase)
- AK7 (adenylate kinase 7)
- TNIP1 (TNFAIP3 interacting protein 1)
- SECISBP2L (SECIS binding protein 2 like)
- SMARCD2 (SWI/SNF related BAF chromatin remodeling complex subunit D2)
- ELP6 (elongator acetyltransferase complex subunit 6)
- SNED1 (sushi, nidogen and EGF like domains 1)
- RHBDL2 (rhomboid like 2)
- RWDD2A (RWD domain containing 2A)
- TMEM115 (transmembrane protein 115)
- NPHP4 (nephrocystin 4)
- KLHDC7A (kelch domain containing 7A)
- NMRK2 (nicotinamide riboside kinase 2)
- ARHGEF39 (Rho guanine nucleotide exchange factor 39)
- MDP1 (magnesium dependent phosphatase 1)
- LRBA (LPS responsive beige-like anchor protein)
- BORCS7 (BLOC-1 related complex subunit 7)
- C8orf82 (chromosome 8 open reading frame 82)
- RANGRF (RAN guanine nucleotide release factor)
- NHSL1 (NHS like 1)
- STEEP1 (STING1 ER exit protein 1)
- NEDD9 (neural precursor cell expressed, developmentally down-regulated 9)
- TMC1 (transmembrane channel like 1)
- CD2BP2 (CD2 cytoplasmic tail binding protein 2)
- SNCAIP (synuclein alpha interacting protein)
- GAS2 (growth arrest specific 2)
- SLC9A1 (solute carrier family 9 member A1)
- EEIG1 (estrogen-induced osteoclastogenesis regulator 1)
- ATP8A2 (ATPase phospholipid transporting 8A2)
- MTCL3 (MTCL family member 3)
- ATP6V1F (ATPase H+ transporting V1 subunit F)
- TACC3 (transforming acidic coiled-coil containing protein 3)
